Organism: Homo sapiens
Source: Enrichr library LINCS L1000 Chem Pert
Set type: genes differentially expressed after treatment with a drug or compound
Resource: https://clue.io/

Up-regulated or higher (110):
- ACKR3 (atypical chemokine receptor 3)
- ADM (adrenomedullin)
- ALDOC (aldolase, fructose-bisphosphate C)
- APOD (apolipoprotein D)
- ARG2 (arginase 2)
- ARMCX1 (armadillo repeat containing X-linked 1)
- ASCL1 (achaete-scute family bHLH transcription factor 1)
- BEX4 (brain expressed X-linked 4)
- BTG1 (BTG anti-proliferation factor 1)
- CADM1 (cell adhesion molecule 1)
- CALCOCO1 (calcium binding and coiled-coil domain 1)
- CAMLG (calcium modulating ligand)
- CBR3 (carbonyl reductase 3)
- CCNG1 (cyclin G1)
- CCNG2 (cyclin G2)
- CD163 (CD163 molecule)
- CD44 (CD44 molecule (IN blood group))
- CD9 (CD9 molecule)
- CD93 (CD93 molecule)
- COLEC12 (collectin subfamily member 12)
- CPB1 (carboxypeptidase B1)
- CREBL2 (cAMP responsive element binding protein like 2)
- CXCR4 (C-X-C motif chemokine receptor 4)
- DDAH2 (DDAH family member 2, ADMA-independent)
- DDIT4 (DNA damage inducible transcript 4)
- DUSP1 (dual specificity phosphatase 1)
- EIF4B (eukaryotic translation initiation factor 4B)
- ELF3 (E74 like ETS transcription factor 3)
- EMX2 (empty spiracles homeobox 2)
- EPHX1 (epoxide hydrolase 1)
- ERBB3 (erb-b2 receptor tyrosine kinase 3)
- ERBB4 (erb-b2 receptor tyrosine kinase 4)
- ESR1 (estrogen receptor 1)
- F11R (F11 receptor)
- FABP4 (fatty acid binding protein 4)
- FCGBP (Fc gamma binding protein)
- FEZ1 (fasciculation and elongation protein zeta 1)
- FN1 (fibronectin 1)
- FOXO4 (forkhead box O4)
- FXR1 (FMR1 autosomal homolog 1)
- GADD45B (growth arrest and DNA damage inducible beta)
- GNG11 (G protein subunit gamma 11)
- GPNMB (glycoprotein nmb)
- GREM1 (gremlin 1, DAN family BMP antagonist)
- GSDMB (gasdermin B)
- H2BC8 (H2B clustered histone 8)
- HBP1 (HMG-box transcription factor 1)
- HDAC6 (histone deacetylase 6)
- HLA-B (major histocompatibility complex, class I, B)
- HLA-C (major histocompatibility complex, class I, C)
- HLA-DQA1 (major histocompatibility complex, class II, DQ alpha 1)
- HLA-DRA (major histocompatibility complex, class II, DR alpha)
- HLA-E (major histocompatibility complex, class I, E)
- HLA-F (major histocompatibility complex, class I, F)
- HMOX1 (heme oxygenase 1)
- HSPA6 (heat shock protein family A (Hsp70) member 6)
- IGBP1 (immunoglobulin binding protein 1)
- INSIG1 (insulin induced gene 1)
- KDM3A (lysine demethylase 3A)
- KIZ (kizuna centrosomal protein)
- KLHL24 (kelch like family member 24)
- LETMD1 (LETM1 domain containing 1)
- MAFB (MAF bZIP transcription factor B)
- MARCHF8 (membrane associated ring-CH-type finger 8)
- MDK (midkine)
- MINDY1 (MINDY lysine 48 deubiquitinase 1)
- MKRN1 (makorin ring finger protein 1)
- MVP (major vault protein)
- MXI1 (MAX interactor 1, dimerization protein)
- MZF1 (myeloid zinc finger 1)
- NFKBIA (NFKB inhibitor alpha)
- NOP53 (NOP53 ribosome biogenesis factor)
- NUCB2 (nucleobindin 2)
- NUPR1 (nuclear protein 1, transcriptional regulator)
- OPTN (optineurin)
- PAN2 (poly(A) specific ribonuclease subunit PAN2)
- PECAM1 (platelet and endothelial cell adhesion molecule 1)
- PHC1 (polyhomeotic homolog 1)
- PIK3IP1 (phosphoinositide-3-kinase interacting protein 1)
- PNRC1 (proline rich nuclear receptor coactivator 1)
- POLR1D (RNA polymerase I and III subunit D)
- PSMB8 (proteasome 20S subunit beta 8)
- RAP1GAP (RAP1 GTPase activating protein)
- RFX5 (regulatory factor X5)
- SAT1 (spermidine/spermine N1-acetyltransferase 1)
- SCNN1A (sodium channel epithelial 1 subunit alpha)
- SCUBE2 (signal peptide, CUB domain and EGF like domain containing 2)
- SERPINF1 (serpin family F member 1)
- SFRP1 (secreted frizzled related protein 1)
- SLC25A16 (solute carrier family 25 member 16)
- SLC6A8 (solute carrier family 6 member 8)
- SNHG32 (small nucleolar RNA host gene 32)
- SOX4 (SRY-box transcription factor 4)
- SQOR (sulfide quinone oxidoreductase)
- TFPI2 (tissue factor pathway inhibitor 2)
- TGFBR2 (transforming growth factor beta receptor 2)
- TMT1A (thiol methyltransferase 1A)
- TNFSF10 (TNF superfamily member 10)
- TPP1 (tripeptidyl peptidase 1)
- TSC22D3 (TSC22 domain family member 3)
- VCAM1 (vascular cell adhesion molecule 1)
- VPS51 (VPS51 subunit of GARP complex)
- WDR45 (WD repeat domain 45)
- WFDC2 (WAP four-disulfide core domain 2)
- WIPI1 (WD repeat domain, phosphoinositide interacting 1)
- YPEL5 (yippee like 5)
- ZMAT3 (zinc finger matrin-type 3)
- ZMYND8 (zinc finger MYND-type containing 8)
- ZNF91 (zinc finger protein 91)
- ZSCAN18 (zinc finger and SCAN domain containing 18)

Down-regulated or lower (85):
- ACOT7 (acyl-CoA thioesterase 7)
- ADRB2 (adrenoceptor beta 2)
- AGT (angiotensinogen)
- AMD1 (adenosylmethionine decarboxylase 1)
- ATAD2 (ATPase family AAA domain containing 2)
- BLMH (bleomycin hydrolase)
- BOP1 (BOP1 ribosomal biogenesis factor)
- CCND1 (cyclin D1)
- CCNE2 (cyclin E2)
- CD52 (CD52 molecule)
- CDC42 (cell division cycle 42)
- CDC6 (cell division cycle 6)
- CEBPA (CCAAT enhancer binding protein alpha)
- CFH (complement factor H)
- CXCL13 (C-X-C motif chemokine ligand 13)
- CYCS (cytochrome c, somatic)
- DKK1 (dickkopf Wnt signaling pathway inhibitor 1)
- DNAJA1 (DnaJ heat shock protein family (Hsp40) member A1)
- DTL (denticleless E3 ubiquitin protein ligase adapter)
- EGR3 (early growth response 3)
- EIF1AX (eukaryotic translation initiation factor 1A X-linked)
- ELAVL1 (ELAV like RNA binding protein 1)
- ENC1 (ectodermal-neural cortex 1)
- ENO1 (enolase 1)
- EREG (epiregulin)
- F3 (coagulation factor III, tissue factor)
- FAH (fumarylacetoacetate hydrolase)
- FEN1 (flap structure-specific endonuclease 1)
- GALE (UDP-galactose-4-epimerase)
- GCH1 (GTP cyclohydrolase 1)
- GGH (gamma-glutamyl hydrolase)
- GINS2 (GINS complex subunit 2)
- GOLIM4 (golgi integral membrane protein 4)
- GPRC5A (G protein-coupled receptor class C group 5 member A)
- HOPX (HOP homeobox)
- HSP90AA1 (heat shock protein 90 alpha family class A member 1)
- IMPA2 (inositol monophosphatase 2)
- LOXL1 (lysyl oxidase like 1)
- MAK16 (MAK16 homolog)
- MCM10 (minichromosome maintenance 10 replication initiation factor)
- MCM2 (minichromosome maintenance complex component 2)
- MCM3 (minichromosome maintenance complex component 3)
- MCM4 (minichromosome maintenance complex component 4)
- MCM5 (minichromosome maintenance complex component 5)
- MCM6 (minichromosome maintenance complex component 6)
- ME2 (malic enzyme 2)
- MELK (maternal embryonic leucine zipper kinase)
- MET (MET proto-oncogene, receptor tyrosine kinase)
- MRTO4 (MRT4 homolog, ribosome maturation factor)
- MYBL1 (MYB proto-oncogene like 1)
- MYCBP (MYC binding protein)
- NAA15 (N-alpha-acetyltransferase 15, NatA auxiliary subunit)
- NFATC3 (nuclear factor of activated T cells 3)
- NME1 (NME/NM23 nucleoside diphosphate kinase 1)
- NOP56 (NOP56 ribonucleoprotein)
- NUTF2 (nuclear transport factor 2)
- ODC1 (ornithine decarboxylase 1)
- ORM1 (orosomucoid 1)
- PAICS (phosphoribosylaminoimidazole carboxylase and phosphoribosylaminoimidazolesuccinocarboxamide synthase)
- PCNA (proliferating cell nuclear antigen)
- PDSS1 (decaprenyl diphosphate synthase subunit 1)
- PGC (progastricsin)
- POLE2 (DNA polymerase epsilon 2, accessory subunit)
- PPP2R1B (protein phosphatase 2 scaffold subunit Abeta)
- PRMT1 (protein arginine methyltransferase 1)
- PRPF19 (pre-mRNA processing factor 19)
- PTGDS (prostaglandin D2 synthase)
- PUDP (pseudouridine 5'-phosphatase)
- PUS7 (pseudouridine synthase 7)
- RANBP1 (RAN binding protein 1)
- RRM2 (ribonucleotide reductase regulatory subunit M2)
- SFN (stratifin)
- SMC1A (structural maintenance of chromosomes 1A)
- SNRNP40 (small nuclear ribonucleoprotein U5 subunit 40)
- SRM (spermidine synthase)
- SRSF6 (serine and arginine rich splicing factor 6)
- TAGLN2 (transgelin 2)
- TFRC (transferrin receptor)
- TIPIN (TIMELESS interacting protein)
- TLR4 (toll like receptor 4)
- TMX1 (thioredoxin related transmembrane protein 1)
- TSPAN8 (tetraspanin 8)
- TUBA4A (tubulin alpha 4a)
- TUBB4B (tubulin beta 4B class IVb)
- TUBB6 (tubulin beta 6 class V)

Gene set: LJP005 MCF7 24H-foretinib-10
